# ME-0328

Organism: Homo sapiens
Source: Enrichr library LINCS L1000 Chem Pert Consensus Sigs
Set type: genes differentially expressed after treatment with a drug or compound
Resource: https://maayanlab.cloud/sigcom-lincs/#/Download

Up-regulated or higher (245):
ACAT2, ACSBG1, ACTA2, ADI1, AHR, AIF1, AMIGO2, ANGPT1, ARHGAP29, ARHGDIB, ASGR2, ASPN, AURKB, BARD1, BEX4, BGN, BHLHE41, CALML5, CCDC85B, CCNB2, CCNC, CCNE2, CD200, CD300A, CD36,
CD48, CD52, CD59, CDC42, CDC45, CDKN3, CENPU, CGRRF1, CHI3L2, CHMP6, CIAO3, CKS1B, CKS2, CLDN10, CLEC7A, COL10A1, COMMD8, CRIP2, CSTA, CTNNBIP1, CTNND1, CXADR, CYB5A, CYB5R2, CYB5R4,
CYBB, CYTL1, DACT1, DCN, DCTPP1, DLC1, DMAC2L, DNTT, DOK5, DPYD, DPYSL3, EAPP, EEF1E1, EIF5A, ELF5, EMP1, ENC1, ENPP1, EVI2A, F2RL1, F5, FABP7, FAR2, FGF13, FOXC1,
FST, GABRP, GDF3, GEMIN2, GGCT, GGH, GINS1, GINS2, GMFG, GPX2, GSTO1, GTPBP8, HBB, HBD, HEBP2, HEY1, HMGB2, HMGB3, HMGCS1, HMOX1, HOPX, HPF1, HPRT1, HS3ST1, HS3ST2,
HSD17B2, HSPA1A, ICA1, ICAM2, IDI1, INSIG1, ITGB3BP, JAG1, KCTD12, KRT15, KRT23, LAMP5, LPAR6, LSM5, LST1, LTF, LXN, LY86, LYN, LYPLA1, LYZ, MAD2L1, MAFB, MANSC1, MAOB,
MAP7, MBP, MCM4, MCM5, MGP, MICAL2, MKKS, MMP7, MMP9, MNDA, MORC4, MPC1, MPZL2, MRPL15, MSH2, MSMO1, MYBPC1, MYH11, NANOG, NDUFAB1, NDUFB6, NEBL, NNMT, NRGN, NRIP3,
NRN1, NXT1, OIP5, PCLAF, PCNA, PDLIM3, PECR, PELI1, PERP, PFDN4, PKIA, PLEKHF2, PLK1, PLN, PLS3, PLXNC1, POLB, POLE2, PPP1CB, PPP1R3C, PPP2R3C, PRDX4, PRIM1, PSMG1, PTN,
PTPN13, PTS, PUF60, QPCT, QRSL1, RAB25, RAB32, RAPGEF5, RBM3, RFC3, RGCC, RGS4, RIPK4, RMI1, RPA3, RPP30, RPP40, RWDD1, S100A8, S100A9, S100P, SCRG1, SELL, SERPINB5, SERPINF1,
SFRP4, SHB, SKAP2, SNAP25, SNRNP25, SNRPG, SOX9, SPARC, SPARCL1, SPP1, SQLE, SRPX2, STEAP1, TACSTD2, TAF9B, TAGLN, TAGLN3, TASP1, TESC, TF, THBD, THBS1, THBS2, THEM6, TIMM17B,
TIMM8B, TIMM9, TM4SF1, TMEM123, TMEM165, TMEM70, TMPO, TMX4, TPRKB, TRIM29, TRMT2B, TSPAN6, TSPYL5, TXNDC9, TYROBP, UBE2C, UCHL3, UGP2, VRK1, VSNL1

Down-regulated or lower (245):
PCK2, RUNX3, GOLGA8A, SFRP1, IL32, TFF1, INPPL1, FZD2, SLC7A1, TSPAN4, SHC1, UPF3A, MAGED2, OSBPL10, AOX1, SLC7A11, RBKS, COL4A5, GSTP1, LGALS1, IRF9, TNFSF10, PLAT, REG1A, SIDT2,
ABAT, CCR7, GOLM1, SIRT3, MICAL1, HEATR1, PAK1, SPAG9, SEL1L3, NFATC3, ABCB1, SNRNP200, HDLBP, LPCAT1, GSTM3, CDKN1A, PLD3, MAMLD1, MAGEA12, ITGA3, BST2, LAMA3, SERPING1, INSR, KLHDC10,
BAZ2A, TNNT1, PFKM, GATAD1, CD40, SMG7, PILRB, PPFIA1, LRP10, NCOR2, PBX1, FLNA, MSX1, ADGRE5, ARID4B, REG3A, MT1G, ISG15, SLC16A1, EIF4G1, SI, CXCL3, ALDH1A2, IL2RB, MAGEA1,
CLASP1, IRF4, KDM5A, CA11, DST, COCH, LAMB1, NBL1, ZDHHC11, ACADVL, RABAC1, STAT6, MGLL, CDH17, ALDOB, IDO1, SLC7A8, IFITM1, RHOBTB3, SRSF11, SRC, GZMB, CYP3A4, EBI3, EPHB2,
COL4A6, ZSWIM8, STC2, DAAM2, FKBP11, TGM2, CASP10, DMXL2, BCHE, NUPR1, MAGEA3, SEMA3B, CKB, CES2, XPNPEP1, AOC1, MAGEA6, GOLGA8H, LYST, CXCL1, ARAP2, AKR7A2, CPS1, MT1H, MYRF,
AHCYL1, ACTN4, MLPH, IFITM2, GPATCH8, PFKL, PRSS21, IFI44L, SELENBP1, CDIPT, SLC39A14, SHMT2, MT1E, ADAMDEC1, HADHB, KLRK1, TKTL1, PRAME, ADCY9, KCTD5, RELB, NPIPA1, CTH, SPOP, MT1X,
CAPNS1, SULT1A1, CPT1A, PEG10, ESYT1, SOCS1, CDK5RAP3, MT1HL1, TTC38, DMPK, CTSL, NDRG1, SPATA20, ANKRD10, CD8A, LIMA1, PTCH1, STC1, MT1F, MT2A, PAN2, SULT1C2, OASL, IRS2, GZMA,
BASP1, ACSF2, AGR2, CCL4, GLG1, SLC38A1, MXRA7, SLC22A5, ZC3H11A, MMP12, FBLN1, SOAT1, TPP1, GPI, DEFA5, PALLD, SEC62, CXCL5, EIF5B, TMEM176B, CA12, MVP, SCNN1A, ETHE1, LAMP1,
MKNK2, NFE2L1, KIF14, GNA11, EGR1, CXCL2, XCL1, CCL8, TBX3, TGFBR3, ID1, RBM6, GZMH, ARHGAP44, ASS1, OS9, AKAP8L, GSTA1, OLFM4, CLCA1, LUC7L3, MXI1, CLEC2D, PLXNB2, CST7,
PDK4, WT1, JCHAIN, SMARCC2, BAZ2B, SQSTM1, NKG7, P2RX4, PBLD, PRF1, CSAD, CCL5, TTLL3, IGFBP2, CHGB, FOXO4, CD70, GOLGB1, AIM2, CS
